CPC013 MCF7 6H-BRD-K80786583-10.0
Homo sapiens, Enrichr library LINCS L1000 Chem Pert

Set type: genes differentially expressed after treatment with a drug or compound
Resource: https://clue.io/

Up-regulated or higher (94):
ZWINT, HSD17B11, RASGRF1, GRID2, CCL25, PAX4, TLCD3A, COPS8, HDAC6, LSM14A, BHLHE40, IFNA2, ATP2B1, BATF, CA4, MAIP1, COLGALT2, ITGA4, POU5F1P4, ZNF839, PRKAR1A, CACNG5, ATP1A1, CBFA2T2, CDHR1,
FBXL12, AMACR, BRD3OS, ADCY2, TRIM13, C2CD5, COL8A2, CACNG4, CARMIL1, SMNDC1, ARHGAP35, CIZ1, FAIM, COL14A1, PKLR, BCL10, FERRY3, CRCP, IGHM, ITGA5, DSG2, CEP76, ZRSR2, CLTA, COPZ2,
CDH3, SOX11, CD40, FOXF1, FGA, ZP2, CYP2J2, ADH5, MBNL1, DLGAP4, CPD, SLC27A3, GAPDH, CACYBP, NAXD, PTK2B, SSBP2, CLPX, ACD, AK2, EPN2, ARID5A, ADD3, ZNF84, ARHGAP28,
SORBS3, CTRB2, BTF3P11, UTP25, TM4SF1, SPAG7, ZNRF4, EN1, BCKDK, NOL3, ADAM10, COPS7B, SNCA, JUN, ASRGL1, ELAC2, COX16, NFIB, CD47

Down-regulated or lower (43):
ADM, TUBB6, IGSF3, GPX1, CNN3, GNPAT, CXCR1, DTX2, CLEC2B, NALF2, ALDOA, ARSD, FMO5, APOC4, ARHGAP1, SLF2, MELK, ARHGAP26, NOP14-AS1, ALDH9A1, IFNW1, CLUL1, ASGR1, ZNF586, NOSIP,
PLSCR1, COPB2, CASP2, HSPH1, AKR1C1, GMDS, AKT3, BRCA2, CLEC1B, CDC27, DENND3, CSTF1, ASGR2, PRDM4, CIB2, CACNB2, PIN1, EGFR
